Organism: Homo sapiens
Source: Harmonizome dataset Tahoe Therapeutics Tahoe 100M Perturbation Atlas
Set type: drug perturbation
Association: gene-drug perturbation associations by differential expression of gene following drug perturbation
Measurement: gene expression by RNA-seq

Increased expression (100):
- VEGFA (vascular endothelial growth factor A)
- MEST (mesoderm specific transcript)
- EEF2 (eukaryotic translation elongation factor 2)
- PABPC1 (poly(A) binding protein cytoplasmic 1)
- FTH1 (ferritin heavy chain 1)
- EEF1A1 (eukaryotic translation elongation factor 1 alpha 1)
- HSP90AB1 (heat shock protein 90 alpha family class B member 1)
- PDE4D (phosphodiesterase 4D)
- RHOA (ras homolog family member A)
- PRKDC (protein kinase, DNA-activated, catalytic subunit)
- MACF1 (microtubule actin crosslinking factor 1)
- NCOR1 (nuclear receptor corepressor 1)
- EIF4B (eukaryotic translation initiation factor 4B)
- RPS18 (ribosomal protein S18)
- TOP2B (DNA topoisomerase II beta)
- RNF145 (ring finger protein 145)
- SRRM2 (serine/arginine repetitive matrix 2)
- LUC7L2 (LUC7 like 2, pre-mRNA splicing factor)
- GBE1 (1,4-alpha-glucan branching enzyme 1)
- HNRNPA1 (heterogeneous nuclear ribonucleoprotein A1)
- ITGAV (integrin subunit alpha V)
- YWHAG (tyrosine 3-monooxygenase/tryptophan 5-monooxygenase activation protein gamma)
- UBR5 (ubiquitin protein ligase E3 component n-recognin 5)
- UBTD2 (ubiquitin domain containing 2)
- HUWE1 (HECT, UBA and WWE domain containing E3 ubiquitin protein ligase 1)
- KDM2A (lysine demethylase 2A)
- BRAF (B-Raf proto-oncogene, serine/threonine kinase)
- THSD4 (thrombospondin type 1 domain containing 4)
- BBX (BBX high mobility group box domain containing)
- SMYD3 (SET and MYND domain containing 3)
- FBXL7 (F-box and leucine rich repeat protein 7)
- TBC1D5 (TBC1 domain family member 5)
- AKAP9 (A-kinase anchoring protein 9)
- GSE1 (Gse1 coiled-coil protein)
- UBE2G1 (ubiquitin conjugating enzyme E2 G1)
- PBX3 (PBX homeobox 3)
- GPHN (gephyrin)
- EIF3A (eukaryotic translation initiation factor 3 subunit A)
- HOXC6 (homeobox C6)
- STRN3 (striatin 3)
- PTBP2 (polypyrimidine tract binding protein 2)
- MIER1 (MIER1 transcriptional regulator)
- MAP3K14 (mitogen-activated protein kinase kinase kinase 14)
- RNPS1 (RNA binding protein with serine rich domain 1)
- SUCO (SUN domain containing ossification factor)
- APLP2 (amyloid beta precursor like protein 2)
- TBL1X (transducin beta like 1 X-linked)
- EIF4G2 (eukaryotic translation initiation factor 4 gamma 2)
- PDE4B (phosphodiesterase 4B)
- ARHGAP21 (Rho GTPase activating protein 21)
- ARHGEF12 (Rho guanine nucleotide exchange factor 12)
- SKIL (SKI like proto-oncogene)
- SETD5 (SET domain containing 5)
- PDE10A (phosphodiesterase 10A)
- ANKRD11 (ankyrin repeat domain 11)
- PIP5K1A (phosphatidylinositol-4-phosphate 5-kinase type 1 alpha)
- KMT2E (lysine methyltransferase 2E (inactive))
- SEC23A (SEC23 homolog A, COPII component)
- PCM1 (pericentriolar material 1)
- MARCHF5 (membrane associated ring-CH-type finger 5)
- SMAP1 (small ArfGAP 1)
- ACTR3 (actin related protein 3)
- ITGB1 (integrin subunit beta 1)
- RPL3 (ribosomal protein L3)
- JUN (Jun proto-oncogene, AP-1 transcription factor subunit)
- RAD23B (RAD23 nucleotide excision repair protein B)
- CASC3 (CASC3 exon junction complex subunit)
- AMBRA1 (autophagy and beclin 1 regulator 1)
- PRKD1 (protein kinase D1)
- WNK1 (WNK lysine deficient protein kinase 1)
- MATR3 (matrin 3)
- SLC4A7 (solute carrier family 4 member 7)
- ARF4 (ARF GTPase 4)
- RABGAP1L (RAB GTPase activating protein 1 like)
- SMARCA1 (SNF2 related chromatin remodeling ATPase 1)
- REST (RE1 silencing transcription factor)
- ZNF91 (zinc finger protein 91)
- UBE2H (ubiquitin conjugating enzyme E2 H)
- CCNL1 (cyclin L1)
- KDM1A (lysine demethylase 1A)
- PHF21A (PHD finger protein 21A)
- VMP1 (vacuole membrane protein 1)
- SLK (STE20 like kinase)
- ITCH (itchy E3 ubiquitin protein ligase)
- TAC4 (tachykinin precursor 4)
- FOXP1 (forkhead box P1)
- BCLAF1 (BCL2 associated transcription factor 1)
- TMSB4X (thymosin beta 4 X-linked)
- SMG6 (SMG6 nonsense mediated mRNA decay factor)
- SOS2 (SOS Ras/Rho guanine nucleotide exchange factor 2)
- SNX9 (sorting nexin 9)
- RBPJ (recombination signal binding protein for immunoglobulin kappa J region)
- TBL1XR1 (TBL1X/Y related 1)
- SEMA6A (semaphorin 6A)
- LYPLA1 (lysophospholipase 1)
- NDUFA10 (NADH:ubiquinone oxidoreductase subunit A10)
- DDX17 (DEAD-box helicase 17)
- SPTAN1 (spectrin alpha, non-erythrocytic 1)
- PPIA (peptidylprolyl isomerase A)
- FBXL5 (F-box and leucine rich repeat protein 5)

Decreased expression (100):
PEG10 VIM MGP ACTG1 CADM2 HMGA2 B3GALT1 IER3 RPS8 SCD PRKG1 HSP90AA1 IGF2R RPS24 SOX4 TMSB10 RPLP1 HSPA5 AFF4 ARL6IP1 TPT1 TBCA RPL34 CENPF WSB1
TRPM7 RPLP0 NAP1L1 NFIB RPL35A XPO1 RPL30 FNIP1 RLF CAMK2D NCOA1 RPL37A HDLBP LCORL TET1 KAZN MSRB3 KPNB1 ST13 NRF1 RPS23 GNAS COTL1 YWHAE GOLGA4
RPL23 E2F3 FOXC1 ZFHX3 ZEB1 TRA2A CANX FAF1 SERBP1 HMGB1 SOX6 RAB7A RANBP17 TPK1 TAX1BP1 RPL9 RPL19 RPS16 RSU1 RPS11 PTMA RPS25 CTBP2 ARHGAP12 TAS2R14
ATP8A1 RPS12 HBP1 SBF2 RPL38 FSCN1 RPL13A ANKHD1 HNRNPA2B1 RPL8 PARD3 HSP90B1 ATRX PUM2 RPS10 LAMP1 NNT RHOBTB3 SHROOM3 PFKFB4 DENND5B S100A9 RFX2 GMDS MYCBP2

Gene set: Tofacitinib (citrate)_AN3 CA
Tofacitinib (citrate) perturbation in AN3 CA cell line (Tahoe Therapeutics)
